# CPC007 A375 24H-BRD-K99475920-10.0

Organism: Homo sapiens
Source: Enrichr library LINCS L1000 Chem Pert
Set type: genes differentially expressed after treatment with a drug or compound
Resource: https://clue.io/

Up-regulated or higher (50):
- SLC14A2 (solute carrier family 14 member 2)
- ABR (ABR activator of RhoGEF and GTPase)
- INVS (inversin)
- NR0B2 (nuclear receptor subfamily 0 group B member 2)
- IMPG1 (interphotoreceptor matrix proteoglycan 1)
- CCNF (cyclin F)
- PPP1R13L (protein phosphatase 1 regulatory subunit 13 like)
- KDM4C (lysine demethylase 4C)
- ITPR1 (inositol 1,4,5-trisphosphate receptor type 1)
- P2RY2 (purinergic receptor P2Y2)
- CAP2 (cyclase associated actin cytoskeleton regulatory protein 2)
- NR0B1 (nuclear receptor subfamily 0 group B member 1)
- DLX5 (distal-less homeobox 5)
- IL16 (interleukin 16)
- SLC29A1 (solute carrier family 29 member 1 (Augustine blood group))
- P2RY14 (purinergic receptor P2Y14)
- ACD (ACD shelterin complex subunit and telomerase recruitment factor)
- OGFRL1 (opioid growth factor receptor like 1)
- ATP6V0A1 (ATPase H+ transporting V0 subunit a1)
- NRSN2 (neurensin 2)
- NPDC1 (neural proliferation, differentiation and control 1)
- IFNGR1 (interferon gamma receptor 1)
- PLSCR2 (phospholipid scramblase 2)
- CD164 (CD164 molecule)
- ABCC8 (ATP binding cassette subfamily C member 8)
- NEU2 (neuraminidase 2)
- HTRA1 (HtrA serine peptidase 1)
- IFT81 (intraflagellar transport 81)
- COMT (catechol-O-methyltransferase)
- KAZALD1 (Kazal type serine peptidase inhibitor domain 1)
- COCH (cochlin)
- OPRM1 (opioid receptor mu 1)
- G6PC2 (glucose-6-phosphatase catalytic subunit 2)
- RBCK1 (RANBP2-type and C3HC4-type zinc finger containing 1)
- DRD1 (dopamine receptor D1)
- CEP76 (centrosomal protein 76)
- ABCA6 (ATP binding cassette subfamily A member 6)
- POU3F2 (POU class 3 homeobox 2)
- SLC27A3 (solute carrier family 27 member 3)
- ABI2 (abl interactor 2)
- DECR2 (2,4-dienoyl-CoA reductase 2)
- RAD9A (RAD9 checkpoint clamp component A)
- KLK10 (kallikrein related peptidase 10)
- NRTN (neurturin)
- IDUA (alpha-L-iduronidase)
- EHD2 (EH domain containing 2)
- APOOL (apolipoprotein O like)
- IFI44L (interferon induced protein 44 like)
- CYP51A1 (cytochrome P450 family 51 subfamily A member 1)
- RNF34 (ring finger protein 34)

Down-regulated or lower (49):
ZSCAN12, CDHR1, DPYSL3, ZNHIT2, LMF2, IDH2, FKBP1A, ITGA5, ZNF783, BNC1, AMDHD2, REG1A, ITGA6, CIAO1, ATXN7L1, ARHGAP33, CEACAM5, AOX1, TANC2, CD27, SPEN, BAZ2A, SPATA6, CD40, XPNPEP2,
IPO9, HDC, GOLGB1, PPP2R5A, CD8B, CHL1, PIK3C3, ASB4, PIGB, PIGH, CRHR1, PPP2R5D, ACO2, RBMS1, CHRNA4, CTRB2, ARID1A, TAF4, BCLAF1, BYSL, ATN1, TNFRSF4, APPBP2, CRB1
